# EPHA3

Organism: Homo sapiens
Source: Enrichr library LINCS L1000 CRISPR KO Consensus Sigs
Set type: genes differentially expressed after knockdown, knockout, mutation or overexpression of the named gene
Resource: https://maayanlab.cloud/sigcom-lincs/#/Download

Up-regulated or higher (248):
MPC1, C3, RASGRP2, TFEC, BPHL, ABCB1, ZAP70, TMC6, GREM1, GPR18, PROM1, PPP1R16B, KRT5, PTER, NEK7, FMO1, KRT14, POLR2I, LGALS2, STEAP1B, ASF1A, CCNC, IL2RG, SPON1, ARHGAP45,
NIT1, PPP1R1A, FKBP11, TBC1D4, SST, CIAPIN1, SSBP2, PRMT2, APOD, COG7, TNFRSF11B, TP63, DERA, HCLS1, RHOBTB1, CDC45, DLK1, GALNT14, COMT, PTGER4, FUT8, GMFG, MAL, CD3D, IFI27,
JPT1, CHMP6, ZW10, VCAM1, NHERF1, CD96, GNG12, AQP3, SERPINB1, ASPA, LEF1, CALB1, EMX2, IFITM1, SMCO4, PPOX, KRT17, SORL1, KRT19, S100A2, SOSTDC1, HBD, TDP1, LAMA4, CCL19,
SRGN, FZD7, RGS4, MMP7, SGCE, IPO13, LPAR1, EHD3, PGBD5, RUNX3, TFPI, BCAT1, ABL1, SERPINA1, GGT1, SCGB1D2, RASSF4, NPR3, KRT13, DENND2D, LRP2, IGFBP4, SFN, STK17A, SPRY2,
ENPP2, IL32, DENND1B, CHL1, COQ9, TNFSF4, ASRGL1, ARHGDIB, IL7R, CCDC81, TSPAN7, PAPSS2, MRPL16, NID2, CCR7, KYNU, S100A7, IARS2, DMTF1, TFPI2, BZW2, XPO7, MZB1, SPRR3, SLC4A1,
ARHGAP15, SUV39H1, MELK, MMP1, ADAM28, CSNK1E, CAMK2G, ORC1, FOLR1, FASTKD5, GGH, IFI16, DLAT, ABCA8, SNAP25, TRAP1, MYB, SERPINA6, RFC2, RAB11FIP2, CD69, GJB1, CORO1A, TSPAN13, CXCL13,
CD46, IL6R, PPIP5K2, DCK, TBXA2R, COCH, UGT2B28, SLC39A8, GLRX5, JCHAIN, ALDH6A1, ELK3, MAGEA3, TMEM126B, SH3BGRL, CCL5, LCK, IL27RA, ADAM10, TMEM243, SERINC5, SELL, PRKCA, CYFIP2, RHOF,
HNMT, LIPC, COG2, ZNF274, REXO5, CAVIN3, JADE2, CCL2, TM4SF1, RCAN1, ABHD4, MMP10, ICAM2, NQO2, CPM, UBR7, HSD17B11, CD8A, HMGN3, CDH16, AKR1C3, PTPRCAP, AUH, GAPDH, CXCL6,
ATP5MC1, PACS2, IGLL1, DOCK10, HOXC6, HOPX, CENPU, SHC1, RTN1, IL13RA1, EXOSC4, CXCL12, KRT6A, SLC2A5, MAST4, GYPC, PLXND1, PDZK1, LY75, POLE2, HIC2, CCL17, PAK4, PLAAT4, BMP6,
CYC1, VTCN1, LCP1, SORBS2, ZBTB16, RASGRP1, FEZ2, SCPEP1, ANGPT1, MPZL2, DHRS11, SDHD, PCCB, CCDC92, PRKACA, CRYBG1, KCTD12, SPRY1, APOBEC3B, FAM3C, PRAME, SUMO3, VLDLR

Down-regulated or lower (245):
TGFBI CPE CXCL8 ATF3 MYO6 NBPF10 OXA1L AHCY ARID4B GADD45B TUFT1 HILPDA GPNMB SIK1 CCR1 MFAP4 CEBPB TMBIM1 EZR TYRP1 ERP29 TUBB6 CADPS2 EPHA3 LITAF
NMU KLK11 NUPR1 AOC1 MT1F S100A6 SMAD3 GAS2 CPNE1 TPD52 LMO3 FADS2 TFF3 TPM2 COL11A1 CPA3 ZNF395 DUOX2 PSAP KDSR PDIA6 GPM6A SAT1 KRT81 VEGFA
ENPP1 PDCD4 KAT6B ARG1 TPSAB1 KDM3A HSD11B1 EREG S100P ARFIP2 ID1 KDM5A MANF RAB13 CEBPZ ANO1 FCGR3B RPS26 LARP6 DEFA4 AHNAK HERPUD1 SCG5 GPRC5A MYBPC1
IFI6 PFN2 AGAP1 EIF5A NOTCH2NLA CD9 MARCO SH3BP4 GPRC5B IL1R1 CCND2 ITGAM VAMP8 TFF1 CCDC88A TPSB2 CYP26B1 LRIG1 ATF5 BTG2 LTBP1 DDIT3 FOXF1 AQP9 CUX2
ATP2A3 AOPEP KCNN4 TCN1 USP48 CDKN1A PEG3 ZBTB38 IER3 MT1X EFNA1 SOX9 LGALS4 PLOD2 BAZ2B PLIN2 INHBB CEACAM6 ABHD6 IRS2 IGFBP5 ANXA3 S100A12 TOX3 SOBP
EIF2AK3 XAF1 ZIC1 SORD TNFRSF10B C3AR1 ACSL1 SLC39A14 APH1A F3 ENO2 DRAM1 RNF103 CHI3L1 SLC2A10 LMO4 ETV1 NFIB RRBP1 NPC1 IFI30 PBX3 SYNM HOXA5 ERGIC3
RAB5A G0S2 LYN RBP1 HOMER2 COMP FNBP1L PTCH1 MGAM SCNN1A ACOT9 GNL3 ASCL1 DNAJB9 CKAP4 CLGN AGO3 MLPH TFAP2C LTBR ASPN DHRS3 FBN2 EIF4G3 MNDA
FOXF2 PLAUR PTGIS PLA2G2A EMP3 GDF15 TMEM45A TBX3 MOXD1 F5 PLCB4 CD163 MAMLD1 LGALS1 GPX1 CTSL BEX3 CRP DSE CPA4 BASP1 F13A1 IGF1 MAPK6 AZGP1
LYZ TPD52L2 IL1RN ARL8B S100A8 BCL6 GRK5 INSR SLC12A8 PEBP1 RIN2 KLK10 SLC24A3 ABHD2 TRPS1 COL2A1 MAFB FCER1G CRK ETS1 RGCC MXRA5 NEBL SDC2 CAB39
CTSS SNCAIP PLEKHM1 DNMBP SMARCC1 MBOAT7 LIMK2 CST3 TIMP1 SLCO4A1 ANKRD11 ABCA5 KLF5 CD14 PHYH BAMBI HACD3 DLG5 CHP1 CAMK2N1
